Silenced gene: ZBTB33
Species: Homo sapiens
Database: CM4AI KOLF21J CRISPRi Gene Perturbation Atlas, Harmonizome

Up-regulated genes (265):
A4GALT, ABCA6, ABCB11, ABLIM3, ACE2, ACSL5, ADGRE3, ADGRG1, ADRA1B, ADRA2A, AICDA, AKR1A1, AKR1B15, AKR1C2, ALDH3B2, ALDH8A1, ALX4, AMH, APOC4, APOL1, ARHGAP11A, ARHGAP20, ARPC1A, ART4, ASAH1,
ASIC4, ATAD3C, ATOH1, BAHCC1, BIRC7, C10orf67, C20orf144, C4orf17, C5AR1, C7orf33, CBLC, CCN1, CD86, CELF1, CFHR4, CHIT1, CLCA4, CLDN2, CLDN9, CLEC19A, CLEC2A, CLEC6A, CLK2, CNDP1, CNTN6,
CNTNAP4, COPS3, CPEB1, CRB1, CRYBB2, CTXND1, CYP7A1, DAXX, DBX2, DIPK2B, DKK4, DMGDH, DMTN, DNAH8, DNAJB13, DSG4, DYNAP, ECEL1, EDN3, EGLN1, EMC1, ENPP5, EPHB3, ERAP2, ERICH3,
ERVV-1, ERVW-1, EYA4, FAM151A, FAM177B, FAM221B, FAM240A, FAM81B, FBXL8, FGF7, FGFBP1, FGFBP2, FHL5, GABRD, GALNTL5, GATA4, GBGT1, GCM2, GCOM1, GH1, GJA1, GLT8D1, GLYATL3, GNG4, GNG5B,
GNGT2, GNRH1, GOLGA8Q, GPR85, GRK1, GSTM5, HECW1, HGF, HSPB9, IL10, IL2RA, IL7R, INTU, IQCF3, IRX4, IRX5, ISLR2, ITGAD, ITLN2, KCNC2, KCNE4, KCNJ15, KCNK4, KCNRG, KHDC3L,
KIF23, KRT40, KRTAP5-10, LGALS14, LOC122526780, LOXL4, LY6L, LY6S, MAGEA2, MAP3K21, MAPK15, MCF2L2, MRPS15, MS4A12, MSLN, MSX1, MTFMT, MYADML2, MYF5, MYH13, NFKB1, NLRP6, NPPB, OCSTAMP, OR2A12,
OR52A1, OR8A1, OR9A4, OSTN, P2RX2, P2RY13, P3R3URF, PABPC1L2A, PADI4, PCBP2, PCDHB6, PCDHGA4, PCSK9, PDC, PDE7A, PHF13, PHLPP1, PIK3R6, PKHD1L1, PLA1A, PLIN1, PLVAP, POTED, POU2AF2, PRB1,
PRH2, PRR22, PRR29, PTPRH, PWP2, PYDC1, PYHIN1, RBM20, RBM42, RESP18, RFX5, RGS14, RGSL1, RHAG, RHOXF2, RND3, ROPN1L, RRAD, RRP12, RXFP1, SAMD11, SDR16C5, SERINC4, SERPINB3, SERPINB5,
SFTPB, SFXN3, SLC1A2, SLC22A14, SLC22A7, SLC2A7, SLC30A4, SLC39A12, SLC9D1, SLFN12L, SP100, SP6, SP7, SPATA3, SPI1, SPZ1, SST, STAB1, STEAP4, STMN4, SYCP1, SYT15B, SYTL4, TAGAP, TDRP,
TGM4, TMED10, TMEM200A, TMEM225B, TMPRSS12, TNFRSF11B, TNFSF14, TNIP3, TNN, TP53AIP1, TP63, TPPP3, TPRX1, TRAPPC1, TRPC5OS, TRPM5, TRPT1, TSHR, TUBA3E, TUBA4B, UAP1, UBA3, UBA7, UQCC3, USP44,
VPS13B, VSTM2A, VXN, WFDC1, WFDC13, WNT7B, YBEY, ZC2HC1B, ZC3H11C, ZC3H12B, ZC3H12D, ZFP37, ZNF280A, ZNF730, ZPLD1
